Pemetrexed_NCI-H460
Homo sapiens, Harmonizome dataset Tahoe Therapeutics Tahoe 100M Perturbation Atlas

Pemetrexed perturbation in NCI-H460 cell line (Tahoe Therapeutics)

Set type: drug perturbation
Association: gene-drug perturbation associations by differential expression of gene following drug perturbation
Measurement: gene expression by RNA-seq

Increased expression (100):
EFNA5, GBE1, FN1, PDE4D, FNDC3B, NAMPT, MCL1, ESYT2, SPTBN1, PGK1, SPAG9, ASPH, SOD2, DYNC1H1, EPB41L3, ERRFI1, TRIO, HNRNPU, MGAT5, FAM13A, FLNA, NCAM1, OGA, AGFG1, DGKD,
NRCAM, HNRNPA1, TNIP1, HSP90AB1, AGAP1, EEF2, SLC2A13, PJA2, FLNB, CRIM1, TNFAIP3, KDM6A, KMT2C, PSD3, LIMCH1, SLC2A3, ERO1A, DNER, PCBP3, PTPN12, MYOF, USP9X, HNRNPA2B1, MAP4K4, ELL2,
HELZ, CDH13, MTR, BTAF1, KDM3A, GRB10, HSPA8, GRAMD1B, NBAS, PYGL, SUCO, MYH9, APP, ZC3H11A, NCOR2, ANO6, B4GALT5, CDC73, XPO1, CTBP2, BDNF, HIVEP2, BIRC6, BRWD3, RGS2,
PPFIA4, PPFIBP1, SERPINB2, BZW1, ZNF292, LDHA, KMT2E, CAMTA1, EGLN1, ARRDC3, UBC, TPM3, ITPRID2, CXCL8, NCKAP1, ZFC3H1, HSPA5, YEATS2, CHD1L, TNFRSF19, NGLY1, BHLHE40, NUP58, PDK3, DOCK4

Decreased expression (100):
- CD55 (CD55 molecule (Cromer blood group))
- GAPDH (glyceraldehyde-3-phosphate dehydrogenase)
- TMSB10 (thymosin beta 10)
- CYP1B1 (cytochrome P450 family 1 subfamily B member 1)
- FTL (ferritin light chain)
- RPS6 (ribosomal protein S6)
- RPLP1 (ribosomal protein lateral stalk subunit P1)
- VIM (vimentin)
- PDLIM5 (PDZ and LIM domain 5)
- SLC7A11 (solute carrier family 7 member 11)
- RPL37A (ribosomal protein L37a)
- GDA (guanine deaminase)
- RPL26 (ribosomal protein L26)
- RPL31 (ribosomal protein L31)
- PLCB1 (phospholipase C beta 1)
- RPL12 (ribosomal protein L12)
- RPS19 (ribosomal protein S19)
- HSP90B1 (heat shock protein 90 beta family member 1)
- TPT1 (tumor protein, translationally-controlled 1)
- RPS8 (ribosomal protein S8)
- DST (dystonin)
- SMYD3 (SET and MYND domain containing 3)
- PTMA (prothymosin alpha)
- RPL35A (ribosomal protein L35a)
- COL4A5 (collagen type IV alpha 5 chain)
- POTEF (POTE ankyrin domain family member F)
- RPS12 (ribosomal protein S12)
- MT2A (metallothionein 2A)
- RPL9 (ribosomal protein L9)
- RPS3 (ribosomal protein S3)
- ACTG1 (actin gamma 1)
- RPL7A (ribosomal protein L7a)
- RPS24 (ribosomal protein S24)
- HERC4 (HECT and RLD domain containing E3 ubiquitin protein ligase 4)
- RTN1 (reticulon 1)
- ADAMTS6 (ADAM metallopeptidase with thrombospondin type 1 motif 6)
- RPL36A (ribosomal protein L36a)
- NTN4 (netrin 4)
- SLC38A2 (solute carrier family 38 member 2)
- EIF1 (eukaryotic translation initiation factor 1)
- SRGAP1 (SLIT-ROBO Rho GTPase activating protein 1)
- RPL36 (ribosomal protein L36)
- S100A6 (S100 calcium binding protein A6)
- RACK1 (receptor for activated C kinase 1)
- RPLP2 (ribosomal protein lateral stalk subunit P2)
- RPS27 (ribosomal protein S27)
- RPL37 (ribosomal protein L37)
- RPL19 (ribosomal protein L19)
- RPL34 (ribosomal protein L34)
- TBCA (tubulin folding cofactor A)
- RPS14 (ribosomal protein S14)
- DPP10 (dipeptidyl peptidase like 10)
- EGR1 (early growth response 1)
- KYNU (kynureninase)
- RPL23 (ribosomal protein L23)
- RPS29 (ribosomal protein S29)
- RPS16 (ribosomal protein S16)
- RPLP0 (ribosomal protein lateral stalk subunit P0)
- RPL5 (ribosomal protein L5)
- RPL35 (ribosomal protein L35)
- HLA-B (major histocompatibility complex, class I, B)
- VCL (vinculin)
- ANTXR1 (ANTXR cell adhesion molecule 1)
- TFPI2 (tissue factor pathway inhibitor 2)
- FNDC3A (fibronectin type III domain containing 3A)
- PITPNC1 (phosphatidylinositol transfer protein cytoplasmic 1)
- RPS27A (ribosomal protein S27a)
- RPS13 (ribosomal protein S13)
- RPL32 (ribosomal protein L32)
- RPL17-C18orf32 (RPL17-C18orf32 readthrough)
- RPS21 (ribosomal protein S21)
- RPL28 (ribosomal protein L28)
- B2M (beta-2-microglobulin)
- WSB1 (WD repeat and SOCS box containing 1)
- RPL30 (ribosomal protein L30)
- GNAS (GNAS complex locus)
- TIMP1 (TIMP metallopeptidase inhibitor 1)
- RPS25 (ribosomal protein S25)
- SLC7A2 (solute carrier family 7 member 2)
- SERPINE2 (serpin family E member 2)
- SPOCK1 (SPARC (osteonectin), cwcv and kazal like domains proteoglycan 1)
- HLA-A (major histocompatibility complex, class I, A)
- ABL2 (ABL proto-oncogene 2, non-receptor tyrosine kinase)
- RPL11 (ribosomal protein L11)
- EIF5B (eukaryotic translation initiation factor 5B)
- COL8A1 (collagen type VIII alpha 1 chain)
- NABP1 (nucleic acid binding protein 1)
- ATRX (ATRX chromatin remodeler)
- AGTPBP1 (ATP/GTP binding carboxypeptidase 1)
- ASTN2 (astrotactin 2)
- TOMM20 (translocase of outer mitochondrial membrane 20)
- PFN1 (profilin 1)
- RPS5 (ribosomal protein S5)
- RPS28 (ribosomal protein S28)
- BPTF (bromodomain PHD finger transcription factor)
- RPL27 (ribosomal protein L27)
- ATP5F1E (ATP synthase F1 subunit epsilon)
- NT5C2 (5'-nucleotidase, cytosolic II)
- RPS17 (ribosomal protein S17)
- RANBP17 (RAN binding protein 17)
